Organism: Homo sapiens
Source: Enrichr library LINCS L1000 Chem Pert
Set type: genes differentially expressed after treatment with a drug or compound
Resource: https://clue.io/

Up-regulated or higher (83):
SEMA3C, PILRB, ALG13, AGTPBP1, ERBB4, MID1, FZD5, NPC1, NPIPB3, RIPK4, HOXD1, CEACAM6, EMP1, HPGD, AMIGO2, CDK19, IRS2, ZDHHC11, H2BC5, GSPT2, DUSP6, NQO2, TFPI2, PLXNA1, STX1A,
CREB1, KLF11, ASPN, CIRBP, ANXA4, ASS1, PLEKHA5, IGBP1, RBKS, ITGBL1, SEMA4C, ANKRD36B, CCNG2, BIK, BSG, ST18, CITED2, TCFL5, GDPD5, TRAK2, ABCC3, FNBP1, LGALS3, VNN1, OSBPL3,
PPL, IGFBP1, ZNF185, KLHL24, GPR37, GPNMB, CLEC2B, SOX4, HLA-DQA1, ZNF277, RGS10, MTMR11, H2AC25, FXR1, NINL, ITPR3, PPFIBP2, HDAC6, KLHL21, ZNF292, VAT1, DUSP4, CDKN1C, FNTA, ST6GALNAC2,
H2AC6, SOCS2, AZGP1, XIST, ADIRF, CSNK2A2, MCOLN1, AHNAK2

Down-regulated or lower (89):
- ACAT2 (acetyl-CoA acetyltransferase 2)
- AKR1B10 (aldo-keto reductase family 1 member B10)
- ALDH3A1 (aldehyde dehydrogenase 3 family member A1)
- ASPH (aspartate beta-hydroxylase)
- ATP2A2 (ATPase sarcoplasmic/endoplasmic reticulum Ca2+ transporting 2)
- BAG2 (BAG cochaperone 2)
- BNIP3 (BCL2 interacting protein 3)
- BST2 (bone marrow stromal cell antigen 2)
- CCND3 (cyclin D3)
- CDC20 (cell division cycle 20)
- CDC6 (cell division cycle 6)
- CLU (clusterin)
- CNN3 (calponin 3)
- CSRP2 (cysteine and glycine rich protein 2)
- CTPS1 (CTP synthase 1)
- CTSC (cathepsin C)
- CTSZ (cathepsin Z)
- CXCL10 (C-X-C motif chemokine ligand 10)
- CXCL12 (C-X-C motif chemokine ligand 12)
- DDIT4 (DNA damage inducible transcript 4)
- DDX21 (DExD-box helicase 21)
- DHCR24 (24-dehydrocholesterol reductase)
- EBP (EBP cholestenol delta-isomerase)
- EIF4EBP1 (eukaryotic translation initiation factor 4E binding protein 1)
- ESR1 (estrogen receptor 1)
- FEN1 (flap structure-specific endonuclease 1)
- GALNT1 (polypeptide N-acetylgalactosaminyltransferase 1)
- GBP1 (guanylate binding protein 1)
- GCLM (glutamate-cysteine ligase modifier subunit)
- GINS1 (GINS complex subunit 1)
- GSTM3 (glutathione S-transferase mu 3)
- HMGCS1 (3-hydroxy-3-methylglutaryl-CoA synthase 1)
- HSPA5 (heat shock protein family A (Hsp70) member 5)
- IARS1 (isoleucyl-tRNA synthetase 1)
- ICMT (isoprenylcysteine carboxyl methyltransferase)
- IDI1 (isopentenyl-diphosphate delta isomerase 1)
- ISG15 (ISG15 ubiquitin like modifier)
- LRRC59 (leucine rich repeat containing 59)
- LTF (lactotransferrin)
- LYZ (lysozyme)
- MATN2 (matrilin 2)
- MCM5 (minichromosome maintenance complex component 5)
- MRPS7 (mitochondrial ribosomal protein S7)
- MSX1 (msh homeobox 1)
- MTHFD2 (methylenetetrahydrofolate dehydrogenase (NADP+ dependent) 2, methenyltetrahydrofolate cyclohydrolase)
- MYCBP (MYC binding protein)
- NEFL (neurofilament light chain)
- NME1 (NME/NM23 nucleoside diphosphate kinase 1)
- NUP98 (nucleoporin 98 and 96 precursor)
- PALLD (palladin, cytoskeletal associated protein)
- PCLAF (PCNA clamp associated factor)
- PCNA (proliferating cell nuclear antigen)
- PDE8B (phosphodiesterase 8B)
- PDIA4 (protein disulfide isomerase family A member 4)
- PEX11A (peroxisomal biogenesis factor 11 alpha)
- PFKFB3 (6-phosphofructo-2-kinase/fructose-2,6-biphosphatase 3)
- PGAM1 (phosphoglycerate mutase 1)
- PGD (phosphogluconate dehydrogenase)
- PGK1 (phosphoglycerate kinase 1)
- PHGDH (phosphoglycerate dehydrogenase)
- PLOD2 (procollagen-lysine,2-oxoglutarate 5-dioxygenase 2)
- PSMD12 (proteasome 26S subunit, non-ATPase 12)
- PTTG1 (PTTG1 regulator of sister chromatid separation, securin)
- PYCR1 (pyrroline-5-carboxylate reductase 1)
- RAB5IF (RAB5 interacting factor)
- RANBP1 (RAN binding protein 1)
- RGS1 (regulator of G protein signaling 1)
- RPN2 (ribophorin II)
- RRM2 (ribonucleotide reductase regulatory subunit M2)
- RTN1 (reticulon 1)
- SCAND1 (SCAN domain containing 1)
- SDF2L1 (stromal cell derived factor 2 like 1)
- SEL1L3 (SEL1L family member 3)
- SELENOT (selenoprotein T)
- SLC1A4 (solute carrier family 1 member 4)
- SLPI (secretory leukocyte peptidase inhibitor)
- SQLE (squalene epoxidase)
- SRM (spermidine synthase)
- SUB1 (SUB1 regulator of transcription)
- TMEM176B (transmembrane protein 176B)
- TMEM47 (transmembrane protein 47)
- TMEM97 (transmembrane protein 97)
- TNFAIP3 (TNF alpha induced protein 3)
- TRIP13 (thyroid hormone receptor interactor 13)
- TUBG1 (tubulin gamma 1)
- TYMS (thymidylate synthetase)
- VOPP1 (VOPP1 WW domain binding protein)
- ZMPSTE24 (zinc metallopeptidase STE24)
- ZWINT (ZW10 interacting kinetochore protein)

Gene set: LJP006 HS578T 24H-AZD-8055-10
